Organism: Homo sapiens
Source: Enrichr library RummaGEO DrugPerturbations 2025
Set type: genes differentially expressed after treatment with a drug or compound
Resource: https://rummageo.com/

Down-regulated or lower (27):
- BAX (BCL2 associated X, apoptosis regulator)
- C12orf57 (chromosome 12 open reading frame 57)
- CAMK1D (calcium/calmodulin dependent protein kinase ID)
- CCNI (cyclin I)
- CDC123 (cell division cycle 123)
- CNOT8 (CCR4-NOT transcription complex subunit 8)
- EIF2AK2 (eukaryotic translation initiation factor 2 alpha kinase 2)
- FAM107B (family with sequence similarity 107 member B)
- FBXO22 (F-box protein 22)
- GPBP1 (GC-rich promoter binding protein 1)
- MTREX (Mtr4 exosome RNA helicase)
- NCAPD2 (non-SMC condensin I complex subunit D2)
- NETO2 (neuropilin and tolloid like 2)
- NMT2 (N-myristoyltransferase 2)
- PQBP1 (polyglutamine binding protein 1)
- RAD51C (RAD51 paralog C)
- RANBP9 (RAN binding protein 9)
- RGMA (repulsive guidance molecule BMP co-receptor a)
- SEPTIN9 (septin 9)
- SERPINH1 (serpin family H member 1)
- SNAP47 (synaptosome associated protein 47)
- SPG21 (SPG21 abhydrolase domain containing, maspardin)
- STT3B (STT3 oligosaccharyltransferase complex catalytic subunit B)
- TOB1 (transducer of ERBB2, 1)
- TRPM3 (transient receptor potential cation channel subfamily M member 3)
- USP7 (ubiquitin specific peptidase 7)
- ZNF423 (zinc finger protein 423)

Gene list: GSE249544,GSE249637 8 V 5 TEMOZOLOMIDE HUMAN
Study: GSE249544, GSE249637
